Set: 3hr tamoxifen
Species: Rattus norvegicus
Database: Enrichr library TG GATES 2020
Set type: genes differentially expressed in rat or human cells and tissues after a compound
Resource: https://toxico.nibiohn.go.jp/english/

Genes (40):
Arrdc2, Ccnl2, Cish, Cyyr1, Dusp6, Dyrk2, Gadl1, Gdf15, Hamp, Igfbp2, Krt10, Lcmt1, Ltbp1, Mid1ip1, Mmp24, Nr0b2, Onecut1, Pgpep1, Pla2g12a, Rab2b, Rarb, Rbm39, Rcan1, Retreg1, Rnf144a,
RT1-CE5, RT1-T24-4, Rtn4rl1, Rtp3, Serf1, Siglecf, Slc43a1, Sult2a2, Sv2b, Tmcc2, Traf6, Vasp, Xrcc6, Yeats4, Zfp189
